Organism: Mus musculus
Source: Enrichr library HDSigDB Mouse 2021
Set type: gene signatures collected for Huntington's disease research
Resource: https://www.hdinhd.org/

Genes (327):
Abat, Abca13, Abcb9, Ablim1, Accs, Acox2, Actn1, Actn4, Adamtsl2, Adcyap1, Add3, Ak2, Ano1, Anxa7, App, Arhgap1, Arhgap22, Arl14ep, Arl4c, Armcx3, Asap1, Ass1, Atp6ap2, Axl, Azin1,
B3galnt1, Bco1, Bloc1s1, Bmp4, Brms1l, Bsg, Bst2, Cacnb2, Cadm1, Cald1, Canx, Cat, Cd247, Cd83, Cdc42ep5, Cdh6, Cept1, Chm, Chml, Chodl, Chst10, Clybl, Cmpk1, Cmtm8, Cntnap2,
Col18a1, Col4a1, Col8a1, Comt, Coro2b, Cpne3, Cpq, Creg1, Ctdsp1, Ctsz, Ddit4l, Ddx3x, Ddx3y, Dhrs4, Dip2b, Dmrt3, Dnajc15, Dnlz, Echdc2, Ecrg4, Eif2ak1, Elk1, Elovl2, Emp1, Eomes,
Ephb1, Ermap, Ets1, Ext2, Fam111a, Fam120a, Fam167a, Fam24b, Farp1, Fbxo4, Fgf14, Fgfrl1, Fhl2, Fkbp1a, Fndc3b, Foxg1, Foxo1, Foxp2, Frzb, Fundc1, Fzd4, Fzd5, Fzd7, Fzd8, Gabrg3,
Gad1, Galnt10, Galnt12, Galnt4, Gca, Glmp, Gng11, Gpr37, Gprasp2, Gria3, Grik2, Grin3b, Gsdmd, Gse1, Gstt1, Hdac4, Hdac8, Hsd17b10, Hsd17b12, Htatip2, Ifi27l2b, Ifih1, Igfbp3, Igsf1, Ikbip,
Il13ra1, Iqgap1, Iqgap2, Irf2bp2, Irs1, Itgb1, Itgb1bp1, Itprip, Itpripl2, Kat2b, Kcnip3, Kcnq2, Kdm6a, Kit, Klhdc8b, Klhl13, L3hypdh, Lama1, Lamc1, Larp6, Lefty1, Lefty2, Lgals8, Lgals9, Lgi2,
Lima1, Lipg, Lmo1, Lpp, Lrrc1, Lypd1, Macf1, Maged1, Mamdc2, Map3k20, Mapk8ip1, Marveld3, Mbip, Me1, Med14, Mettl21a, Mfap5, Mgmt, Mid1ip1, Mkx, Mmgt1, Moxd1, Mpped2, Mthfs, Mx2,
Myh9, Myo16, Myof, N4bp2, Naaa, Naprt, Ndnf, Necab1, Necab2, Nedd4, Nefm, Nfe2l2, Nfia, Nhs, Nkx2-1, Nlrp2, Npnt, Nr2f1, Nr2f2, Nrn1, Nucks1, Oca2, Ociad2, Ocrl, Olfml2a,
Osbpl10, Palld, Papss2, Parp10, Pax6, Pcbp3, Pcsk5, Pde4d, Pdgfc, Pdlim5, Pdp1, Pex11g, Pgrmc1, Phf19, Piezo1, Pin4, Pip5k1b, Pip5k1c, Plau, Pld5, Plekha6, Plod3, Plppr3, Pofut1, Pou5f1,
Ppp1r1a, Prdm16, Prdm8, Prok2, Prr5, Psmb8, Ptar1, Ptn, Ptprd, Ptprf, Qpct, Qsox1, Rab11fip1, Rab38, Radil, Radx, Rgl1, Rgmb, Rgs2, Rhoj, Rnls, Rps26, Rspo3, Rtl5, Rtl8a,
Runx2, Runx3, S100a4, S100a6, Sema5a, Sema6b, Serpinf1, Serpinh1, Sgpp2, Sh3bgrl, Sipa1l2, Slc16a10, Slc17a6, Slc2a10, Slc2a12, Slc9a6, Slco1c1, Slf1, Slitrk2, Smn1, Snhg7, Sod2, Sox8, Sp110, Sparcl1,
Spsb2, Srebf1, Srpx2, Srxn1, Stag2, Stox1, Syt7, Tanc1, Tap1, Tceal3, Tceal5, Tgfb1i1, Thnsl2, Ticam1, Tle2, Tle5, Tle6, Tm2d2, Tm9sf3, Tmem123, Tmem132d, Tmem43, Tmsb4x, Tmtc4, Tnfrsf1b,
Tnni3, Triobp, Tsku, Tspan9, Tspyl2, Tspyl5, Tubb4a, Tubb4b, Txnrd2, Ubqln2, Usf1, Usp9x, Usp9y, Uty, Vamp5, Wdr1, Wdr44, Wdr86, Xiap, Zbtb20, Zbtb42, Zc3hav1, Zfhx4, Zfp36l2, Zic2,
Zscan5b, Zxdb

Gene set: HD Markers In Differentiated Human GABAergic Neurons GSE77558
Study: GSE77558
